Gene set: CPC006 A549 24H-phorbol-12-myristate-13-acetate (pma)-10.0
Species: Homo sapiens
Database: Enrichr library LINCS L1000 Chem Pert
Set type: genes differentially expressed after treatment with a drug or compound
Resource: https://clue.io/

Up-regulated or higher (72):
AURKA, ASMT, CDC20, CGREF1, CLDN7, CGGBP1, ATXN10, ARHGAP19, DLGAP4, ATRAID, ATXN2L, C5, ASRGL1, BLCAP, CCDC106, CDHR1, ID2, CBFA2T2, ERAP1, CHMP1B, CENPM, RAP1GAP, DR1, SPAG7, ABHD6,
STK10, FRS2, COL1A1, TATDN2, DUSP22, RAE1, GHR, TP53, SYK, CARMIL1, AMDHD2, CDC40, ETAA1, EPN2, EHD1, CYP3A43, BHLHE40, MYG1, AIMP2, ANKLE2, SGF29, NPC1, RUVBL1, CEP83, CDH3,
PPP2R3C, RAC2, APOBR, COL19A1, DENR, HDAC6, CEP72, DLEC1, ADD3, DSG2, CCND1, FDFT1, DBH, NOS3, ADM, CEP76, RAD50, ESYT1, CA4, NOTCH1, ASAP3, FOSL1

Down-regulated or lower (64):
ACTB, ADAM5, ADRB3, AGRN, ANKRD2, ANKRD27, ANKRD36BP2, AP1S1, APAF1, APOA1, APPBP2, ARHGDIB, ARMC8, ATP5PF, BAD, BCKDHB, BTN3A1, C2CD2, CCT5, CD47, CD84, CDC16, CDK16, CENPA, CES2,
CES3, COA1, DAXX, DEGS1, DTNB, DUSP3, EFCAB11, ELMO1, EPAS1, FRAT2, FZD2, GABRG2, GFI1B, GLRX, GNAS, GPATCH3, H2AC8, HIF1AN, HTR3A, ITCH, KAT7, KHDRBS3, LSR, NALF2, NFIB,
NRSN2, NRTN, OGDH, OR10J1, PAF1, PLEKHH3, PRY, PTPRC, RASA1, STAT5B, TFDP1, TIMM17B, TIMM9, WASF3
